# CPC018 HT29 6H-mycophenolic acid-10.0

Organism: Homo sapiens
Source: Enrichr library LINCS L1000 Chem Pert
Set type: genes differentially expressed after treatment with a drug or compound
Resource: https://clue.io/

Up-regulated or higher (54):
- ADAP2 (ArfGAP with dual PH domains 2)
- APOE (apolipoprotein E)
- GUCY1B1 (guanylate cyclase 1 soluble subunit beta 1)
- L1CAM (L1 cell adhesion molecule)
- RANBP2 (RAN binding protein 2)
- DSN1 (DSN1 component of MIS12 kinetochore complex)
- ZNF91 (zinc finger protein 91)
- GABRA6 (gamma-aminobutyric acid type A receptor subunit alpha6)
- GULP1 (GULP PTB domain containing engulfment adaptor 1)
- ICAM3 (intercellular adhesion molecule 3)
- KIAA0753 (KIAA0753)
- SKP1 (S-phase kinase associated protein 1)
- ZP2 (zona pellucida glycoprotein 2)
- CLN3 (CLN3 lysosomal/endosomal transmembrane protein, battenin)
- GNAS (GNAS complex locus)
- BMP3 (bone morphogenetic protein 3)
- EP300 (EP300 lysine acetyltransferase)
- HLTF (helicase like transcription factor)
- KHSRP (KH-type splicing regulatory protein)
- CD81 (CD81 molecule)
- HLF (HLF transcription factor, PAR bZIP family member)
- ZNF132 (zinc finger protein 132)
- ZNF84 (zinc finger protein 84)
- POLR1HASP (POLR1H antisense, pseudogene)
- IER3IP1 (immediate early response 3 interacting protein 1)
- COLGALT2 (collagen beta(1-O)galactosyltransferase 2)
- DHRS12 (dehydrogenase/reductase 12)
- GP9 (glycoprotein IX platelet)
- ACOX1 (acyl-CoA oxidase 1)
- CA4 (carbonic anhydrase 4)
- DOP1A (DOP1 leucine zipper like protein A)
- PIGF (phosphatidylinositol glycan anchor biosynthesis class F)
- ZNF93 (zinc finger protein 93)
- ANO10 (anoctamin 10)
- CNOT4 (CCR4-NOT transcription complex subunit 4)
- AHNAK (AHNAK nucleoprotein)
- ZNF839 (zinc finger protein 839)
- ZNRF4 (zinc and ring finger 4)
- GYG2 (glycogenin 2)
- NRF1 (nuclear respiratory factor 1)
- PIK3C3 (phosphatidylinositol 3-kinase catalytic subunit type 3)
- ZNF862 (zinc finger protein 862)
- TRIB1 (tribbles pseudokinase 1)
- ZNHIT1 (zinc finger HIT-type containing 1)
- ZPBP (zona pellucida binding protein)
- FOLH1 (folate hydrolase 1)
- MBNL2 (muscleblind like splicing regulator 2)
- ZZEF1 (zinc finger ZZ-type and EF-hand domain containing 1)
- ZZZ3 (zinc finger ZZ-type containing 3)
- CASKIN2 (CASK interacting protein 2)
- HEBP1 (heme binding protein 1)
- EIF4EBP1 (eukaryotic translation initiation factor 4E binding protein 1)
- ZRSR2 (zinc finger CCCH-type, RNA binding motif and serine/arginine rich 2)
- JUN (Jun proto-oncogene, AP-1 transcription factor subunit)

Down-regulated or lower (52):
- LSR (lipolysis stimulated lipoprotein receptor)
- MAPKAPK2 (MAPK activated protein kinase 2)
- PPP2R5D (protein phosphatase 2 regulatory subunit B'delta)
- AAMDC (adipogenesis associated Mth938 domain containing)
- RPN1 (ribophorin I)
- LDLRAP1 (low density lipoprotein receptor adaptor protein 1)
- CROCCP3 (CROCC pseudogene 3)
- GPATCH3 (G-patch domain containing 3)
- FSD1 (fibronectin type III and SPRY domain containing 1)
- CTRB2 (chymotrypsinogen B2)
- AHSP (alpha hemoglobin stabilizing protein)
- GJD2 (gap junction protein delta 2)
- CAMK2B (calcium/calmodulin dependent protein kinase II beta)
- CYBB (cytochrome b-245 beta chain)
- TMCO1 (transmembrane and coiled-coil domains 1)
- CAPNS1 (calpain small subunit 1)
- CRTC1 (CREB regulated transcription coactivator 1)
- CISD1 (CDGSH iron sulfur domain 1)
- AIPL1 (AIP like 1 HSP90 co-chaperone)
- ACAA2 (acetyl-CoA acyltransferase 2)
- ZNF586 (zinc finger protein 586)
- ASB1 (ankyrin repeat and SOCS box containing 1)
- ITGB5 (integrin subunit beta 5)
- SMYD3 (SET and MYND domain containing 3)
- COG7 (component of oligomeric golgi complex 7)
- CDC42BPA (CDC42 binding protein kinase alpha)
- PRUNE1 (prune exopolyphosphatase 1)
- AGAP1 (ArfGAP with GTPase domain, ankyrin repeat and PH domain 1)
- FAM149B1 (family with sequence similarity 149 member B1)
- HGF (hepatocyte growth factor)
- TRMT5 (tRNA methyltransferase 5)
- EPAS1 (endothelial PAS domain protein 1)
- EIF1AX (eukaryotic translation initiation factor 1A X-linked)
- ANKRD36BP2 (ankyrin repeat domain 36B pseudogene 2)
- ADM (adrenomedullin)
- MTCL1 (microtubule crosslinking factor 1)
- RECK (reversion inducing cysteine rich protein with kazal motifs)
- TIAM1 (TIAM Rac1 associated GEF 1)
- CYP2D6 (cytochrome P450 family 2 subfamily D member 6 (gene/pseudogene))
- BAHCC1 (BAH domain and coiled-coil containing 1)
- ACTL7A (actin like 7A)
- HROB (homologous recombination factor with OB-fold)
- SPAG7 (sperm associated antigen 7)
- EFCAB11 (EF-hand calcium binding domain 11)
- TCF3 (transcription factor 3)
- TBX10 (T-box transcription factor 10)
- HTR3A (5-hydroxytryptamine receptor 3A)
- STAT1 (signal transducer and activator of transcription 1)
- DOCK6 (dedicator of cytokinesis 6)
- PSMD4 (proteasome 26S subunit ubiquitin receptor, non-ATPase 4)
- AMIGO2 (adhesion molecule with Ig like domain 2)
- ATP5MJ (ATP synthase membrane subunit j)
